Organism: Homo sapiens
Source: Enrichr library RNAseq Automatic GEO Signatures Human
Set type: genes differentially expressed between conditions of a GEO RNA-seq study

Up-regulated or higher (250):
AC005943.2 AC007325.4 AC010970.2 ACTL6B ADAP1 ADCK2 AKR1A1 ALAS1 ALKBH7 AMPH AP1S1 AP2S1 ARF5 ARG2 ARHGDIG ARMC6 ATOX1 ATP5MC3 ATP5ME ATP5MG ATP5MK ATP6V0B ATP6V0E2 ATP6V1E1 ATP6V1G2
BEX2 BEX5 BLOC1S1 BTBD6 C12orf57 C1QTNF4 CA10 CALB2 CCDC124 CCDC85B CD320 CDK5 CHCHD10 CHST8 CIB2 CLPP CNRIP1 CNST COL26A1 COPS4 CORO1A COX5A COX5B COX6B1 COX7A2
COX7C COX8A CSK CTU1 CUEDC2 DBI DCTN3 DCXR DEAF1 DIRAS1 DLL3 DMAC1 DNAH9 DNAJC12 DPP3 DRAP1 DTD1 ECEL1 EEF1A2 EEF1B2 EHD1 EIF3K EIF6 ELAVL2 ENHO
ETNK2 F12 FABP5P7 FAM89B FAR2 FBLL1 FEZ1 FIS1 FKBP1B FSD1 GABARAP GALNT14 GBX1 GDAP1L1 GET3 GLRX GPX1 GPX3 H3P6 HBEGF HMOX2 IAH1 ID1 IER5L INAFM1
IRX1 IRX2-DT JPT1 LAMTOR1 LCMT1 LEMD1 LRP3 LRRN3 LSM3 LSM7 LY6E LY6H LYPD1 MANEAL MC4R MCRIP1 MDH2 MEA1 MED31 MIF MMP24 MRPL21 MRPL54 MRPS11 MRPS18A
MTHFD2 MZT2A NANS NDUFA12 NDUFAF2 NDUFB7 NDUFS5 NDUFS6 NDUFV2 NEDD8 NENF NHP2 NICOL1 NME1 NME2 NOP10 NSDHL NSG2 NTMT1 OAZ1 OCIAD2 OLFM2 OST4 PARD6A PCDHA4
PCDHGB4 PCP4 PDXP PFDN5 PFN1 PHB1 PHLDA3 POLE4 POLR2I POP7 POU3F1 PPP1R14B PRDX2 PRDX5 PRELID1 PRPH PSMA6 PSMB3 PSMD8 PTGES2 PTMA PWWP2B RAB3A RAB40C RAB5IF
RABEPK RAC3 RBX1 REM2 RGS2 RIMS4 RNASEK RNF5 ROMO1 RP11-162P23.2 RP11-343C2.11 RP11-529K1.3 RPL22L1 RPL23AP42 RPL24 RPL27 RPL35 RPS10-NUDT3 RPS21 RPS6KA1 RPUSD2 RTN2 RUNDC3A S100A13 SCNM1
SELENOW SEMA6B SHD SHF SLC18A3 SLC45A1 SMDT1 SMIM10L2B SMIM18 SNRPD2 SNURF SPINT2 SSNA1 ST6GALNAC5 STARD10 STMN1 STOML1 STX8 SVOP TAGLN3 TALDO1 TBCB TCEAL7 TMED3 TMEM120A
TMEM160 TMEM176B TMEM258 TMSB10 TMSB15A TPGS1 TRAPPC5 TRIR TTC9B TUBB4A TWF2 UBE2E3 UBE2M UBE2QL1 UBE2S UBL5 UQCRB VPS25 VPS37D WDR25 WI2-1896O14.1 ZCCHC17 ZFP28 ZMYND19 ZNF771

Down-regulated or lower (250):
AASS, ACKR1, ACOT2, ADD3, ADGRV1, AEBP1, AFF1, AGO2, AGO3, AHNAK, AKAP9, ALG10B, ALMS1, ANKRD36, ANKRD36B, ARMCX1, ASPM, ASXL2, ATM, ATXN7L1, BMS1P1, BNC2, BTAF1, BTBD19, CAT,
CCDC162P, CCDC180, CCDC191, CCDC57, CCNL1, CD109, CD46, CDH7, CDK6, CEBPZOS, CENPF, CEP126, CEP83, CFAP43, CFAP44, CFAP47, CFAP65, CFAP69, CFAP70, CFAP91, CFLAR, CH17-258A22.4, CHD2, CHD7, CICP14,
CNTNAP3, CNTNAP3B, CNTRL, COL21A1, CRYBG3, CSAD, CSPG4P10, CXCL5, DCC, DCDC1, DENND4C, DENND5B, DGKH, DIP2A, DNAAF1, DNAH1, DNAH11, DNAH12, DNAH6, DNAI1, DNHD1, DOCK1, DOCK5, DONSON, DPY19L2P2,
DPY19L3, DSP, DYNC2H1, DYNC2I1, EFCAB14, EFHC1, EGR1, EIF2AK2, ELK4, EML5, ERV3-1, F5, FAM111A, FAM156A, FAM157A, FAM227A, FAT3, FAT4, FBN1, FMNL2, FRAS1, FREM2, FRMD4B, GALNT4, GATAD1,
GCC2, GK5, GLIS3, GOLGA6L9, GOLIM4, GPRIN3, GUCY1A2, HECW2, HEG1, HOXA3, HSPG2, HYDIN, IGSF9B, IRS1, KANK1, KCNN3, KIAA1671, LAMA5, LAMB1, LMLN, LPP, LRRC37A4P, LRRC61, MAML2, MAN1A2,
MCCC2, MDM4, MED12L, MEGF10, MINDY2, MKI67, MOB1B, MPDZ, MPHOSPH9, MSI2, MTND2P28, MTX3, MYO5C, NAV2, NBPF10, NBPF19, NBPF26, NFIA, NHLRC2, NHS, NLRP2, NOTCH1, NOTCH2, NPAS2, NPHP3,
NR2C2, NUSAP1, OBSCN, PARP14, PAXBP1, PCDHA11, PCDHGA10, PDE3A, PHC3, PHLDB2, PIDD1, PIK3C2A, PKN2, PLEKHA5, POLI, PREX2, PRKD3, PROSER3, PTCHD3P1, PTER, PTPN13, PTPN4, RALGAPA2, RCOR3, REEP3,
REL, RFX3, RIF1, RIMBP2, RNF213, RP11-384K6.6, RP11-619A10.1, RP11-958N24.1, RPGR, RREB1, RRM2, RYR1, S1PR3, SATB1, SCAND2P, SCN1A, SCUBE1, SENP7, SERTAD2, SLC16A9, SLC5A3, SMC4, SMG1P1, SPAG17, SPATA13,
SPATA6, SREK1, SRGAP1, SRRM2, SS18, SSPOP, STON1, SYDE2, SYNE1, SYNGAP1, TEAD1, TENT5A, TEP1, TGFB2, TGIF2-RAB5IF, TNS3, TOP2A, TP53INP1, TRDMT1, TRERF1, TRIM56, TRIM66, TTC28, TTC6, TTLL9,
UBN2, USF3, VWA3A, VWA5B1, WDR35, WDR90, WNT5A, XRN1, ZBED10P, ZBED6, ZBTB37, ZC3H12C, ZFHX4, ZKSCAN1, ZNF326, ZNF37A, ZNF417, ZNF516, ZNF518A, ZNF587, ZNF605, ZNF608, ZNF621, ZNF714, ZNF780B

Set: Disrupted Motor Correction Sod1 GSE54409 1
Study: GSE54409
